# CPC006 SW948 6H-bms-536924-11.1

Organism: Homo sapiens
Source: Enrichr library LINCS L1000 Chem Pert
Set type: genes differentially expressed after treatment with a drug or compound
Resource: https://clue.io/

Up-regulated or higher (60):
- AGK (acylglycerol kinase)
- ANAPC5 (anaphase promoting complex subunit 5)
- ANKRD27 (ankyrin repeat domain 27)
- AP3B1 (adaptor related protein complex 3 subunit beta 1)
- ARID3B (AT-rich interaction domain 3B)
- ATP2C1 (ATPase secretory pathway Ca2+ transporting 1)
- ATXN10 (ataxin 10)
- CA3 (carbonic anhydrase 3)
- CCND2 (cyclin D2)
- CDKN2D (cyclin dependent kinase inhibitor 2D)
- CLCNKB (chloride voltage-gated channel Kb)
- COCH (cochlin)
- COL4A3 (collagen type IV alpha 3 chain)
- COX7A2 (cytochrome c oxidase subunit 7A2)
- CUL5 (cullin 5)
- DKFZP434A062 (uncharacterized LOC26102)
- DYNC1LI2 (dynein cytoplasmic 1 light intermediate chain 2)
- EBP (EBP cholestenol delta-isomerase)
- EI24 (EI24 autophagy associated transmembrane protein)
- ELP4 (elongator acetyltransferase complex subunit 4)
- ERG28 (ergosterol biosynthesis 28 homolog)
- FBLN2 (fibulin 2)
- FGA (fibrinogen alpha chain)
- FRMPD1 (FERM and PDZ domain containing 1)
- FRS2 (fibroblast growth factor receptor substrate 2)
- GAP43 (growth associated protein 43)
- GNL3L (G protein nucleolar 3 like)
- GREM1 (gremlin 1, DAN family BMP antagonist)
- GRK6 (G protein-coupled receptor kinase 6)
- H1-10 (H1.10 linker histone)
- HTR5A (5-hydroxytryptamine receptor 5A)
- IGFALS (insulin like growth factor binding protein acid labile subunit)
- IL27RA (interleukin 27 receptor subunit alpha)
- INTS9 (integrator complex subunit 9)
- ISYNA1 (inositol-3-phosphate synthase 1)
- KIF15 (kinesin family member 15)
- LEPR (leptin receptor)
- LSM14A (LSM14A mRNA processing body assembly factor)
- MSX1 (msh homeobox 1)
- NEU2 (neuraminidase 2)
- NPY (neuropeptide Y)
- PATJ (PATJ crumbs cell polarity complex component)
- PLPBP (pyridoxal phosphate binding protein)
- POLR2B (RNA polymerase II subunit B)
- POU3F2 (POU class 3 homeobox 2)
- PPFIBP2 (PPFIB scaffold protein 2)
- PPIA (peptidylprolyl isomerase A)
- PPP1R14D (protein phosphatase 1 regulatory inhibitor subunit 14D)
- QKI (QKI, KH domain containing RNA binding)
- RGS9 (regulator of G protein signaling 9)
- SNHG20 (small nucleolar RNA host gene 20)
- SNX7 (sorting nexin 7)
- SRCAP (Snf2 related CREBBP activator protein)
- SYNE2 (spectrin repeat containing nuclear envelope protein 2)
- SYNRG (synergin gamma)
- TCF20 (transcription factor 20)
- TGFBR2 (transforming growth factor beta receptor 2)
- TM4SF1 (transmembrane 4 L six family member 1)
- TRIM13 (tripartite motif containing 13)
- ULK2 (unc-51 like autophagy activating kinase 2)

Down-regulated or lower (64):
ACTG1, ADRB2, AMT, AMZ2, ASPH, ATP2B2, BAHCC1, BATF, BCAT1, BDH2, BMP1, BMP2K, C22orf31, CA12, CA4, CACNB1, CARMIL1, CCNF, CD2BP2, CENPC, CHI3L1, CHKA, CHMP6, CIB2, CMPK1,
CNNM1, COBLL1, CPNE3, DDX19A, DNAJC1, DPP6, DSG2, EED, EML3, ERBB3, FAM120A, FBN1, GABRQ, GNB5, GNL3LP1, GOLGB1, GRIN2C, GRM2, HCN2, HDAC6, HFE, HLA-DRA, HSPA1A, HSPH1, MELK,
MRPL19, NAXD, NCK2, PLXND1, PRKACA, RECK, RPL39L, RTL10, RXYLT1, SH3BP5, SMNDC1, TRIB1, YRDC, ZMYM2
